Organism: Homo sapiens
Source: Enrichr library LINCS L1000 Chem Pert
Set type: genes differentially expressed after treatment with a drug or compound
Resource: https://clue.io/

Up-regulated or higher (27):
KLK10, RBKS, AKR1C3, PSMD9, EPS15, AIF1, POU3F2, MEAK7, CD320, AMDHD2, EPS8L2, NCKAP1, PPP1R3A, TAFAZZIN, ITGB1BP1, SNX11, KCND3, KBTBD11, ISG20, PTPN21, ANAPC5, FSD1, IL6ST, NUP98, GYG2,
KDM6A, LHCGR

Down-regulated or lower (43):
- ABHD5 (abhydrolase domain containing 5, lysophosphatidic acid acyltransferase)
- ACTL7A (actin like 7A)
- ADRA1A (adrenoceptor alpha 1A)
- ADSL (adenylosuccinate lyase)
- AFF1 (ALF transcription elongation factor 1)
- AP1S1 (adaptor related protein complex 1 subunit sigma 1)
- AP1S2 (adaptor related protein complex 1 subunit sigma 2)
- AP3S2 (adaptor related protein complex 3 subunit sigma 2)
- APRT (adenine phosphoribosyltransferase)
- AQP1 (aquaporin 1 (Colton blood group))
- ASAP3 (ArfGAP with SH3 domain, ankyrin repeat and PH domain 3)
- ATXN7L1 (ataxin 7 like 1)
- B4GALT7 (beta-1,4-galactosyltransferase 7)
- BAZ2A (bromodomain adjacent to zinc finger domain 2A)
- BICD2 (BICD cargo adaptor 2)
- BLOC1S1 (biogenesis of lysosomal organelles complex 1 subunit 1)
- BRCA2 (BRCA2 DNA repair associated)
- CASP1 (caspase 1)
- CCT8L2 (chaperonin containing TCP1 subunit 8 like 2)
- CD55 (CD55 molecule (Cromer blood group))
- CEP135 (centrosomal protein 135)
- CLCA2 (chloride channel accessory 2)
- CLDN7 (claudin 7)
- CPOX (coproporphyrinogen oxidase)
- CSNK2A1 (casein kinase 2 alpha 1)
- DHRS2 (dehydrogenase/reductase 2)
- DNASE2 (deoxyribonuclease 2, lysosomal)
- EP300 (EP300 lysine acetyltransferase)
- FAM163A (family with sequence similarity 163 member A)
- FBXL5 (F-box and leucine rich repeat protein 5)
- GNB5 (G protein subunit beta 5)
- GPR22 (G protein-coupled receptor 22)
- GULP1 (GULP PTB domain containing engulfment adaptor 1)
- HEBP2 (heme binding protein 2)
- HEMK1 (HemK methyltransferase 1, mitochondrial release factors N(5)-glutamine)
- KDR (kinase insert domain receptor)
- KIF18B (kinesin family member 18B)
- KNL1 (kinetochore scaffold 1)
- PAGR1 (PAXIP1 associated glutamate rich protein 1)
- PPP2R5D (protein phosphatase 2 regulatory subunit B'delta)
- RADX (RPA1 related single stranded DNA binding protein, X-linked)
- ZNF821 (zinc finger protein 821)
- ZNF862 (zinc finger protein 862)

Gene set: CPC001 HA1E 24H-tenidap-10.0
